# K562 MC1568 10NM 24H

Organism: Homo sapiens
Source: Enrichr library Sciplex Drug Perturbation Signatures 2025
Set type: genes differentially expressed after treatment with a drug or compound
Resource: https://jaspar.elixir.no/

Up-regulated or higher (498):
ABCA8, ABCB9, ABCC4, ABHD18, ACADM, ACD, ACTN1, ACTN4, ADAM10, ADGRV1, ADNP, ADPGK, AFDN, AGAP3, AGO3, AHI1, AIG1, AKAP8L, ALG13, ALKBH5, ANAPC10, ANKRD17, ANP32A, ANXA7, AP2B1,
AP2M1, APTX, ARFGEF2, ARHGAP18, ARHGAP24, ARID1A, ARID4B, ARMH3, ASAP1, ASPH, ASPSCR1, ASXL1, ATG7, ATL2, ATP11B, ATP1B3, ATP2B1, ATP6V0E1, BAZ2A, BID, BIRC6, BMP2K, BMPR1A, BRAF, BRD4,
BRWD1, BSDC1, BTBD1, BUB1, CA12, CA8, CALU, CAPNS1, CARHSP1, CARM1, CCDC125, CCNF, CD44, CDC27, CDC42, CDC42SE2, CDH12, CDR2, CELF2, CENPF, CENPK, CEP120, CEP83, CEP85L, CFAP161,
CHAF1A, CHCHD10, CHFR, CHST11, CIAPIN1, CLNS1A, CLPX, CLSTN1, CNST, COASY, COCH, COMT, COX4I1, COX6A1, COX6C, COX8A, COXFA4, CPEB4, CRK, CSNK1A1, CSNK1G3, CTDSPL, CTDSPL2, CTR9, CTSD,
CUX1, CYRIB, DAND5, DCAF7, DCP1B, DDX56, DENND1B, DEPDC5, DFFA, DHDDS, DIAPH3, DLG5, DNAH14, DNAJA1, DNAJC1, DNAJC6, DNAJC9, DNM2, DOCK2, DPP9, DROSHA, DYNLT1, ECE1, ECI1, EDC3,
EEIG1, EIF2S1, EIF3B, EIF4A3, EIF4G1, ELK4, ELL, ELL2, ELOF1, ELP2, ENO1, ENSA, ENTPD4, EPHB6, ERC1, ERLEC1, ESRRB, ESYT2, EYA3, FAM13A, FAM184A, FAM3A, FAM91A1, FAR1, FBXL20,
FBXL4, FBXO34, FDFT1, FKBP11, FKBP14, FKTN, FLNA, FLNC, FNBP1, FNBP4, FOXP1, FRMD3, G3BP1, GAB2, GABRG3, GALNT5, GAPVD1, GATA1, GATA2, GATAD2A, GATD1, GCLC, GDE1, GDNF, GFOD1,
GFPT1, GOLGA2, GPATCH1, GPBP1, GPC6, GPX2, GRK3, GSK3B, GTF2B, H2AC6, H3-3B, HADHA, HAT1, HERC1, HIBADH, HIC2, HIPK2, HS2ST1, HSPA5, HSPD1, HSPG2, IGBP1, INO80, INTS6L, IP6K1,
ISG20L2, ISYNA1, ITFG2, ITGA2B, ITSN2, KDM7A, KIAA0319L, KIAA1958, KIF13A, KIF1B, KIF2A, KIFAP3, KLHDC10, KLHL24, KPNA6, LAMA5, LDHD, LIMK2, LMTK2, LRCH3, LRIF1, LRP12, LTBP1, LYN, LYRM2,
MACROD1, MACROH2A1, MAGI3, MAML3, MAP3K5, MAP4, MAP4K3, MARCHF3, MARCHF7, MAVS, MBD5, MCM3, MCM8, MED13, MED13L, MED15, MED27, MEGF9, MGAT5, MICU1, MIPEP, MLEC, MLLT10, MLXIP, MORF4L1,
MRI1, MRPS27, MRTFA, MTCH2, MTMR3, MTOR, MUSK, MYL12A, MYO9A, MYO9B, MYOM1, MZF1, NAMPT, NARS2, NBAS, NCAM2, NCAPD3, NCAPG, NCKAP1, NCOA2, NDC1, NES, NF2, NFATC2IP, NFE2L2,
NFXL1, NGLY1, NPR2, NR6A1, NRDE2, NUP153, NUP160, NUP35, ORC3, OSBPL6, OSBPL9, OTUD4, P4HA1, PARD3, PARP4, PATL1, PAXBP1, PCCA, PCMT1, PDCD6IP, PDCL2, PDE4D, PDIA6, PDZD8, PEX14,
PIGU, PIK3CA, PIK3CB, PIN4, PKM, PLIN3, PNN, POGZ, POLR3E, PPM1H, PPP1R12A, PRDX5, PRKAR2B, PRKCB, PRPF38B, PRRC2C, PSMA1, PSMC6, PSMD1, PSMD11, PSMD14, PSMD5, PSME4, PTBP2, PTBP3,
PTPN4, R3HDM2, RAB27A, RAB35, RAB3GAP1, RAB7A, RABGAP1L, RAD17, RAD23B, RAP1A, RARS2, RASSF3, RB1CC1, RBBP6, RBM33, RBM39, RC3H2, RCOR1, REDIC1, REV1, REV3L, RHOBTB3, RICTOR, RIPK1, RMDN3,
RNF11, RNF111, RNF149, RNF24, RNF34, RNF38, RPL27A, RPL37, RPL6, RPLP1, RPN2, RPTOR, RRBP1, RSBN1, RUFY2, RUNX1, RUSC2, RYBP, SACK1D, SART3, SATB2, SCAMP3, SCFD2, SDHC, SEMA3A,
SH2B3, SHTN1, SIK3, SIPA1L3, SLC25A13, SLC25A33, SLC25A36, SLC2A3, SLC38A1, SLC38A2, SLC39A11, SLC44A5, SLC45A4, SLC8B1, SMC3, SMC5, SMG1, SMG5, SMURF1, SMURF2, SMYD3, SNX3, SNX9, SOS1, SPAG9,
SPC25, SPCS2, SPOP, SQLE, SQSTM1, SRRM1, SRRM2, SRSF4, SSR2, STAT5B, STAU1, STRBP, STRN, STXBP5, SUMF1, SUMO2, SYTL2, SYVN1, TAB2, TACC1, TAF15, TBL1X, TCEA1, TCERG1, TCF3,
TET1, TET2, TFDP2, TGFBR3, TLK2, TM9SF4, TMBIM6, TMCC1, TMEM258, TMEM260, TMEM87A, TMOD3, TMSB10, TNFAIP8, TP53, TPGS2, TPM4, TPX2, TRIM37, TRIP12, TRNT1, TRPM7, TSC22D2, TSPAN14, TTBK2,
TTLL4, UBA52, UBAP2, UBE2J1, UBE2K, UBE3C, UBR2, UBR3, UBTF, UBXN4, UGGT1, UNC13D, URGCP, USP32, USP34, USP36, USP49, USP9X, VDAC3, VPS51, VPS72, VWA8, WARS1, WBP2, WDFY3,
WDR4, WDR70, WT1, WWC2, XIAP, XKR3, XRCC6, XRN1, XRRA1, YARS1, YIF1B, ZBTB20, ZEB2, ZFP36L1, ZFR, ZFYVE1, ZMYM4, ZNF395, ZNF431, ZNF562, ZNF654, ZNF706, ZNFX1

Down-regulated or lower (499):
TMEM131, CD164, SLC29A2, USP48, ACTR3C, SLC19A1, SUZ12, EGLN1, WIPF2, PITPNB, SPRED2, NLRP1, RNASE3, HNRNPA2B1, SERP1, TYW1, ANGPT1, WDR7, ADAMTS3, DDX17, NVL, MDH2, ZFYVE28, CENATAC, TFCP2,
PRRC2A, SRSF11, KCNQ5, PPP3CA, FARS2, NASP, SMIM8, NDUFS4, PITPNA, R3HDM1, MICAL2, PDE8A, LRBA, ZNF195, ABCB8, TUBGCP2, MEF2C, TSC2, ATAD5, TIMP1, DTNBP1, GTF3C2, PDS5A, ZNF445, CAMSAP1,
PTK2, WDPCP, TOP2A, RFC2, DOCK8, PRR14L, NKTR, TASOR2, RABL6, LARS2, VPS29, NUMB, XPO4, PPM1E, HNRNPR, PRAME, SPTLC1, ENOSF1, SDF4, MON2, APPBP2, ZNF207, RBPJ, SENP5, CDC42SE1,
ZXDC, SPPL3, GDA, AK1, CPED1, RPS8, PDE3B, CMSS1, CFLAR, ARGLU1, RACK1, VCL, HMGB1, FBXO28, NR3C1, SMARCA2, ZNF33A, EIF3M, BCAT1, ARHGAP6, ZCCHC7, PPIG, HUWE1, CSE1L, CFH,
HECTD1, IDH2, STON2, BMAL2, NACA, GLYR1, SCAF4, ATAD2, LIN9, TNPO2, TRIM24, VPS13C, SLC12A2, PPP6C, FHIT, RAB3GAP2, KANSL1, ACAP2, DHRS3, DNAJC7, MEIS2, PRKDC, CCT3, PPP6R3, RHEB,
RNGTT, SEC23A, SLMAP, EFCAB10, CSNK2A2, SCFD1, HNRNPA3, UBE2D3, RELN, CCT6A, HNRNPF, LASP1, AP3D1, WARS2, ELF2, EPRS1, EP300, CTBP2, TAF1, MTDH, TRAPPC9, RBM15, B4GALT5, FAM20B, URI1,
TUSC3, ASXL2, ZFAND3, RPS10, EPC2, KIF21A, RANBP3, FANCC, FANCI, SOX6, GDI2, ACTR3, MFSD12, ATG10, EEF1D, RRM1, CD55, SLC30A5, BAG6, RPS23, UBE3D, FAF1, USP53, HSPA8, DHX36,
MCCC1, RAD51B, ATP5F1B, UBE2R2, CWF19L2, STAU2, AGFG1, ENKUR, SPTA1, SAMD4A, RNF216, RAD21, RABEPK, NUDC, LRRC61, TSG101, ACSL4, HPCAL1, ZNF175, RPLP2, DMWD, IWS1, ARHGEF11, SSBP2, ADAMTS14,
NPAT, PRDM10, SORCS1, NUP98, PAFAH1B1, CALR, GOLIM4, RAPGEF1, GULP1, YWHAE, SMAP2, ITFG1, SIPA1L1, CENPU, HDAC3, CLIC1, ACTG1, ARG2, TAF1D, ERC2, GART, CUL1, RLF, COA1, GPR137,
UBA6, RORA, ITSN1, DGKH, RNF217, GPCPD1, RPL30, POU2F1, SFPQ, MARCHF6, MECP2, PTPRS, ABO, SENP7, BAZ1A, DMXL1, ZKSCAN1, CUL3, SUSD1, YAF2, CRPPA, CLASP1, SMIM44, PPA2, ELOVL6,
ANK1, GORASP2, DAZAP1, DENR, SEL1L, PSMA3, CCAR1, ZNF326, DLGAP3, TAGLN2, SSBP3, ATP2A2, KAT2B, ADIPOR2, RTL10, ELOVL5, STT3B, DHX34, UBP1, NUP155, NEK1, SENP6, NSMCE2, VMP1, PDIA3,
TPR, USP25, KAT6A, RHOA, UBE4B, OSBPL3, LDLRAD3, MMS22L, TNIK, ADCY7, STIM1, TUBA1B, HSPA9, ATP2A3, RPL11, RTN4, TBL1XR1, SAMD8, STK24, MAX, FGF13, ADGRB3, BRI3BP, GYPE, BRCA2,
JARID2, MAST2, TESC, AATF, AKAP11, PUM1, SDHB, STYXL1, DAPK1, CUL2, CFAP97, MSH2, ZNF621, OGDH, FLNB, FER, UBE2E1, DYRK1A, TNPO3, SLC71A2, AVL9, RBM20, TTC28, PHC3, FDPS,
DNAJC2, WWP2, CLSPN, RHOH, BZW2, CERS6, NOL9, NCBP3, TENM1, DARS1, TRMT2B, RPSA, PLEKHA5, DCUN1D4, DDHD1, SBNO1, RPS6KA5, GTF2E2, BCOR, EPB41, CHD9, EXOC6B, TPI1, ABI1, CREB3L2,
MVD, YES1, SLC35D4, UBE2G2, C1QBP, NBEAL1, UBXN2A, ANP32B, LMNB1, PCSK7, BPNT2, QRICH1, METTL8, CREBBP, SSR1, NEDD4L, ZDHHC14, XRCC5, CASS4, KIF14, NR2F2, MICAL3, CRLF3, PI4KB, ATP6V1E1,
PTPN1, CR1L, TNRC6B, PHF21A, KTN1, SLC6A6, ZNRF3, AFF1, CHLSN, RUFY1, SEPTIN9, ATXN7L1, MAML2, MRPL37, SCAP, BPTF, TRAK1, PITRM1, GALNT2, PHACTR4, CCSER2, ASCC3, DENND1A, GALNT11, TXLNG,
LARP4, CHUK, TENT2, SPG11, NDUFB9, KLHL8, SERF2, SCLT1, SPIDR, ZBTB46, APOC1, PHF12, TRIM5, CLINT1, PRMT5, NLK, WWOX, NIBAN1, MIA3, DHRS7B, HM13, TTF1, TAF2, CANX, NFIA,
RABGAP1, AAK1, HNRNPC, UTP4, ZMYND8, JMJD1C, MSI2, ZNF280B, SERBP1, NDUFS1, ABL1, COPB1, ZNF121, NR2C2, CYBA, CDC42BPA, OPA3, CHST12, PPA1, ANAPC5, HADHB, MEPCE, BSG, WDR62, GNA13,
EXT2, COPA, SLC25A21, SEM1, USP20, SF3B1, NPM1, DGLUCY, H4C8, CFAP20DC, KMT2C, DNAJC5, HMGCR, CEP350, GAPDH, PCSK9, LCOR, XPR1, PPIL2, CELF1, TIMM23, DIP2A, CADM2, KCNK5, SACK1A,
DLG1, RBFOX2, GNG5, RNF213, KCTD20, COG5, USP37, OLA1, ACLY, TFPI, GMDS, PHF3, GIPC1, CENPC, LZIC, AGAP1, MIPOL1, GNAQ, DDX46, UBR4, EPN2, HNRNPLL, TACC3, TLN1
